Vinblastine (sulfate)_HS-578T
Homo sapiens, Harmonizome dataset Tahoe Therapeutics Tahoe 100M Perturbation Atlas

Vinblastine (sulfate) perturbation in HS-578T cell line (Tahoe Therapeutics)

Set type: drug perturbation
Association: gene-drug perturbation associations by differential expression of gene following drug perturbation
Measurement: gene expression by RNA-seq

Increased expression (100):
- IGFBP3 (insulin like growth factor binding protein 3)
- CADM1 (cell adhesion molecule 1)
- NDRG1 (N-myc downstream regulated 1)
- TRIO (trio Rho guanine nucleotide exchange factor)
- SPOCK1 (SPARC (osteonectin), cwcv and kazal like domains proteoglycan 1)
- CDH13 (cadherin 13)
- GBE1 (1,4-alpha-glucan branching enzyme 1)
- PABPC1 (poly(A) binding protein cytoplasmic 1)
- FNDC3B (fibronectin type III domain containing 3B)
- KCNMA1 (potassium calcium-activated channel subfamily M alpha 1)
- HSP90B1 (heat shock protein 90 beta family member 1)
- UBR5 (ubiquitin protein ligase E3 component n-recognin 5)
- ERO1A (endoplasmic reticulum oxidoreductase 1 alpha)
- QKI (QKI, KH domain containing RNA binding)
- PDIA3 (protein disulfide isomerase family A member 3)
- NAV2 (neuron navigator 2)
- HIVEP2 (HIVEP zinc finger 2)
- HILPDA (hypoxia inducible lipid droplet associated)
- SOD2 (superoxide dismutase 2)
- ANKRD11 (ankyrin repeat domain 11)
- ASAP1 (ArfGAP with SH3 domain, ankyrin repeat and PH domain 1)
- JARID2 (jumonji and AT-rich interaction domain containing 2)
- ZFAND3 (zinc finger AN1-type containing 3)
- TRAM1 (translocation associated membrane protein 1)
- CXCL8 (C-X-C motif chemokine ligand 8)
- FGFR1 (fibroblast growth factor receptor 1)
- TSC22D2 (TSC22 domain family member 2)
- PTK2 (protein tyrosine kinase 2)
- P4HB (prolyl 4-hydroxylase subunit beta)
- P4HA1 (prolyl 4-hydroxylase subunit alpha 1)
- BNIP3L (BCL2 interacting protein 3 like)
- HSPA9 (heat shock protein family A (Hsp70) member 9)
- COL6A3 (collagen type VI alpha 3 chain)
- RBMS3 (RNA binding motif single stranded interacting protein 3)
- FMNL2 (formin like 2)
- SLC39A14 (solute carrier family 39 member 14)
- DOCK7 (dedicator of cytokinesis 7)
- FTH1 (ferritin heavy chain 1)
- EGFR (epidermal growth factor receptor)
- UBA6 (ubiquitin like modifier activating enzyme 6)
- SETD5 (SET domain containing 5)
- COPA (coat protein complex I subunit alpha)
- CCNY (cyclin Y)
- SPAG9 (sperm associated antigen 9)
- CTNNA1 (catenin alpha 1)
- USP3 (ubiquitin specific peptidase 3)
- ADAM9 (ADAM metallopeptidase domain 9)
- RAB1A (RAB1A, member RAS oncogene family)
- PDIA6 (protein disulfide isomerase family A member 6)
- FXR1 (FMR1 autosomal homolog 1)
- MRTFA (myocardin related transcription factor A)
- ADAM17 (ADAM metallopeptidase domain 17)
- PLOD2 (procollagen-lysine,2-oxoglutarate 5-dioxygenase 2)
- EPS8 (EGFR pathway substrate 8, signaling adaptor)
- PDE10A (phosphodiesterase 10A)
- ZNF292 (zinc finger protein 292)
- SESN2 (sestrin 2)
- CAMTA1 (calmodulin binding transcription activator 1)
- RTN4 (reticulon 4)
- HYOU1 (hypoxia up-regulated 1)
- GFPT1 (glutamine--fructose-6-phosphate transaminase 1)
- BBX (BBX high mobility group box domain containing)
- GARS1 (glycyl-tRNA synthetase 1)
- ESYT2 (extended synaptotagmin 2)
- NEDD4L (NEDD4 like E3 ubiquitin protein ligase)
- OGA (O-GlcNAcase)
- HIP1 (huntingtin interacting protein 1)
- DLG1 (discs large MAGUK scaffold protein 1)
- KHDRBS3 (KH RNA binding domain containing, signal transduction associated 3)
- VEGFA (vascular endothelial growth factor A)
- RBPJ (recombination signal binding protein for immunoglobulin kappa J region)
- MAP4 (microtubule associated protein 4)
- RYBP (RING1 and YY1 binding protein)
- TBC1D23 (TBC1 domain family member 23)
- CLINT1 (clathrin interactor 1)
- GLS2 (glutaminase 2)
- MTDH (metadherin)
- SLC2A1 (solute carrier family 2 member 1)
- GSK3B (glycogen synthase kinase 3 beta)
- LPP (LIM domain containing preferred translocation partner in lipoma)
- NALF1 (NALCN channel auxiliary factor 1)
- PFKFB4 (6-phosphofructo-2-kinase/fructose-2,6-biphosphatase 4)
- ANO10 (anoctamin 10)
- RND3 (Rho family GTPase 3)
- WSB1 (WD repeat and SOCS box containing 1)
- TFG (trafficking from ER to golgi regulator)
- RAB6A (RAB6A, member RAS oncogene family)
- HIPK2 (homeodomain interacting protein kinase 2)
- CCNL1 (cyclin L1)
- IARS1 (isoleucyl-tRNA synthetase 1)
- FAM13A (family with sequence similarity 13 member A)
- ADM (adrenomedullin)
- RASA2 (RAS p21 protein activator 2)
- RIOK3 (RIO kinase 3)
- CYB5R3 (cytochrome b5 reductase 3)
- MYO1B (myosin IB)
- PICALM (phosphatidylinositol binding clathrin assembly protein)
- MYO10 (myosin X)
- HERPUD1 (homocysteine inducible ER protein with ubiquitin like domain 1)
- FOXO3 (forkhead box O3)

Decreased expression (100):
- MT2A (metallothionein 2A)
- FN1 (fibronectin 1)
- CD44 (CD44 molecule (IN blood group))
- STC1 (stanniocalcin 1)
- GAPDH (glyceraldehyde-3-phosphate dehydrogenase)
- ITGA2 (integrin subunit alpha 2)
- COL1A1 (collagen type I alpha 1 chain)
- TMSB10 (thymosin beta 10)
- VIM (vimentin)
- TM4SF1 (transmembrane 4 L six family member 1)
- EXT1 (exostosin glycosyltransferase 1)
- IGFBP7 (insulin like growth factor binding protein 7)
- TGFBI (transforming growth factor beta induced)
- SERPINE1 (serpin family E member 1)
- WWTR1 (WW domain containing transcription regulator 1)
- TFPI (tissue factor pathway inhibitor)
- COL1A2 (collagen type I alpha 2 chain)
- GLIS3 (GLIS family zinc finger 3)
- LTBP1 (latent transforming growth factor beta binding protein 1)
- RPS3 (ribosomal protein S3)
- ANTXR2 (ANTXR cell adhesion molecule 2)
- HMGA2 (high mobility group AT-hook 2)
- RRBP1 (ribosome binding protein 1)
- OSMR (oncostatin M receptor)
- INHBA (inhibin subunit beta A)
- STAT1 (signal transducer and activator of transcription 1)
- TMEM158 (transmembrane protein 158)
- CALR (calreticulin)
- RPL26 (ribosomal protein L26)
- DPYSL3 (dihydropyrimidinase like 3)
- CD59 (CD59 molecule (CD59 blood group))
- MICAL2 (microtubule associated monooxygenase, calponin and LIM domain containing 2)
- TIMP1 (TIMP metallopeptidase inhibitor 1)
- TPT1 (tumor protein, translationally-controlled 1)
- HAS2 (hyaluronan synthase 2)
- RPL7 (ribosomal protein L7)
- POSTN (periostin)
- RPS2 (ribosomal protein S2)
- SERPINE2 (serpin family E member 2)
- COL3A1 (collagen type III alpha 1 chain)
- LDHA (lactate dehydrogenase A)
- TMSB4X (thymosin beta 4 X-linked)
- RPLP2 (ribosomal protein lateral stalk subunit P2)
- FRMD4A (FERM domain containing 4A)
- RPL9 (ribosomal protein L9)
- COL5A1 (collagen type V alpha 1 chain)
- ACTG1 (actin gamma 1)
- S100A9 (S100 calcium binding protein A9)
- CAVIN1 (caveolae associated protein 1)
- RPL37A (ribosomal protein L37a)
- DUSP6 (dual specificity phosphatase 6)
- RPS8 (ribosomal protein S8)
- S100A6 (S100 calcium binding protein A6)
- RPL30 (ribosomal protein L30)
- ZBTB20 (zinc finger and BTB domain containing 20)
- RFX8 (regulatory factor X8)
- B2M (beta-2-microglobulin)
- DPYD (dihydropyrimidine dehydrogenase)
- ALCAM (activated leukocyte cell adhesion molecule)
- RPS19 (ribosomal protein S19)
- PDE4D (phosphodiesterase 4D)
- RPS24 (ribosomal protein S24)
- NAV1 (neuron navigator 1)
- PLAUR (plasminogen activator, urokinase receptor)
- SMAD3 (SMAD family member 3)
- FAT1 (FAT atypical cadherin 1)
- P4HA2 (prolyl 4-hydroxylase subunit alpha 2)
- NRP1 (neuropilin 1)
- NT5E (5'-nucleotidase ecto)
- HLA-B (major histocompatibility complex, class I, B)
- MYL12A (myosin light chain 12A)
- BBS9 (Bardet-Biedl syndrome 9)
- SPARC (secreted protein acidic and cysteine rich)
- FAM20C (FAM20C golgi associated secretory pathway kinase)
- FTL (ferritin light chain)
- ENO1 (enolase 1)
- LOC112694756 (uncharaterized LOC112694756)
- RPL12 (ribosomal protein L12)
- LGALS1 (galectin 1)
- NFKBIZ (NFKB inhibitor zeta)
- RPL32 (ribosomal protein L32)
- DOCK5 (dedicator of cytokinesis 5)
- RACK1 (receptor for activated C kinase 1)
- PARP14 (poly(ADP-ribose) polymerase family member 14)
- PSD3 (pleckstrin and Sec7 domain containing 3)
- RPL35A (ribosomal protein L35a)
- IL6 (interleukin 6)
- F3 (coagulation factor III, tissue factor)
- RPL36 (ribosomal protein L36)
- SERINC1 (serine incorporator 1)
- ANKH (ANKH inorganic pyrophosphate transport regulator)
- ADAM12 (ADAM metallopeptidase domain 12)
- EEF1D (eukaryotic translation elongation factor 1 delta)
- MAP3K5 (mitogen-activated protein kinase kinase kinase 5)
- CLMP (CXADR like cell adhesion molecule)
- GFPT2 (glutamine--fructose-6-phosphate transaminase 2)
- TPI1 (triosephosphate isomerase 1)
- MKI67 (marker of proliferation Ki-67)
- LMNA (lamin A/C)
- STK38L (serine/threonine kinase 38 like)
